monobenzone-3391
Homo sapiens, Harmonizome dataset CMAP Signatures of Differentially Expressed Genes for Small Molecules

Set type: small molecule perturbation
Association: gene-small molecule associations by differential expression of gene following small molecule perturbation
Measurement: gene expression by microarray

Increased expression (99):
DAPK2 TEP1 TAGLN3 HR OLFML2A ZNF76 TEF BDKRB2 ERN2 CT62 NR4A1 LHX2 KDM4B AGMAT MALL DDX3X NTF3 EFEMP2 RET EPS15L1 GAP43 TMCC2 AKT3 KLHL25 CLCA3P
INHBE UGT8 ANK1 CALCR SCAND2P ZNF343 VLDLR NR6A1 GABRD ITIH5 TMOD1 GCKR BEX1 HFE TPSG1 EGR3 APOBEC3C SLC4A3 NOD2 VEGFA HROB MYOF SLC1A4 NEIL1 ARTN
ADAM22 MXD4 MORN1 SDC3 CACNA1I ARHGAP26 RNF125 PGR TMPRSS2 SH3GL3 MAFF ZDHHC14 FRMD1 NPTX2 CHAC1 ZNF358 MX1 MDM2 DNALI1 MUC5AC GPER1 GFI1 GZMK LARP6 SPAG8
ELAPOR1 LRP4 OSGIN1 LILRB3 CACNA2D1 ZC2HC1C CREBBP DOK4 HOXA10 DGCR8 TACC1 SLC7A11 KCNG1 RIBC2 FUT3 CPQ TIMP3 NPRL2 GYPB SYNDIG1 MST1 USP22 BMP1 TBXA2R

Decreased expression (98):
- ACTL8 (actin like 8)
- ADTRP (androgen dependent TFPI regulating protein)
- ALDH1A3 (aldehyde dehydrogenase 1 family member A3)
- ASPM (assembly factor for spindle microtubules)
- ATP7A (ATPase copper transporting alpha)
- B3GALT4 (beta-1,3-galactosyltransferase 4)
- C3 (complement C3)
- CATSPERZ (catsper channel auxiliary subunit zeta)
- CCNB1 (cyclin B1)
- CDC20 (cell division cycle 20)
- CDCA3 (cell division cycle associated 3)
- CDCA8 (cell division cycle associated 8)
- CDKN2D (cyclin dependent kinase inhibitor 2D)
- CENPA (centromere protein A)
- CENPE (centromere protein E)
- CEP97 (centrosomal protein 97)
- CHM (CHM Rab escort protein)
- CLIP4 (CAP-Gly domain containing linker protein family member 4)
- CPA4 (carboxypeptidase A4)
- CYP1A1 (cytochrome P450 family 1 subfamily A member 1)
- CYP26A1 (cytochrome P450 family 26 subfamily A member 1)
- DEPDC1 (DEP domain containing 1)
- DLGAP5 (DLG associated protein 5)
- DNMT3A (DNA methyltransferase 3 alpha)
- EDAR (ectodysplasin A receptor)
- EEF2KMT (eukaryotic elongation factor 2 lysine methyltransferase)
- EFNA1 (ephrin A1)
- ERN1 (endoplasmic reticulum to nucleus signaling 1)
- EXD3 (exonuclease 3'-5' domain containing 3)
- GPRIN2 (G protein regulated inducer of neurite outgrowth 2)
- GTF2I (general transcription factor IIi)
- H1-0 (H1.0 linker histone)
- H1-3 (H1.3 linker histone, cluster member)
- H1-4 (H1.4 linker histone, cluster member)
- H2BC11 (H2B clustered histone 11)
- H2BC8 (H2B clustered histone 8)
- H4C3 (H4 clustered histone 3)
- HCAR3 (hydroxycarboxylic acid receptor 3)
- HERC5 (HECT and RLD domain containing E3 ubiquitin protein ligase 5)
- HLA-DMA (major histocompatibility complex, class II, DM alpha)
- HMMR (hyaluronan mediated motility receptor)
- HOXA4 (homeobox A4)
- HPX (hemopexin)
- IFT54 (intraflagellar transport 54)
- INHA (inhibin subunit alpha)
- KCNK5 (potassium two pore domain channel subfamily K member 5)
- KIF14 (kinesin family member 14)
- KIF18A (kinesin family member 18A)
- KIF20A (kinesin family member 20A)
- KRT83 (keratin 83)
- LIN7A (lin-7 cell polarity scaffold A)
- LINC00115 (long independently transcribed non-coding RNA 115)
- LOXL3 (lysyl oxidase like 3)
- MDM4 (MDM4 regulator of p53)
- METTL16 (methyltransferase 16, RNA N6-adenosine)
- MMP15 (matrix metallopeptidase 15)
- MRPL52 (mitochondrial ribosomal protein L52)
- MRPS18C (mitochondrial ribosomal protein S18C)
- NACA2 (nascent polypeptide associated complex subunit alpha 2)
- NDC80 (NDC80 kinetochore complex component)
- NOS1AP (nitric oxide synthase 1 adaptor protein)
- NPM3 (nucleophosmin/nucleoplasmin 3)
- NT5E (5'-nucleotidase ecto)
- OR2B6 (olfactory receptor family 2 subfamily B member 6)
- PARD6B (par-6 family cell polarity regulator beta)
- PEX26 (peroxisomal biogenesis factor 26)
- PIMREG (PICALM interacting mitotic regulator)
- PIP5K1A (phosphatidylinositol-4-phosphate 5-kinase type 1 alpha)
- PLK1 (polo like kinase 1)
- PMP22 (peripheral myelin protein 22)
- POLM (DNA polymerase mu)
- PRELID3A (PRELI domain containing 3A)
- PSRC1 (proline and serine rich coiled-coil 1)
- PTTG3P (pituitary tumor-transforming 3, pseudogene)
- RAB35 (RAB35, member RAS oncogene family)
- RPAP2 (RNA polymerase II associated protein 2)
- SAYSD1 (SAYSVFN motif domain containing 1)
- SCAMP3 (secretory carrier membrane protein 3)
- SECTM1 (secreted and transmembrane 1)
- SEMA7A (semaphorin 7A (JohnMiltonHagen blood group))
- SLC3A1 (solute carrier family 3 member 1)
- SLC44A1 (solute carrier family 44 member 1)
- SLC7A2 (solute carrier family 7 member 2)
- SLC9A8 (solute carrier family 9 member A8)
- SPEG (striated muscle enriched protein kinase)
- SPINK5 (serine peptidase inhibitor Kazal type 5)
- STIM1 (stromal interaction molecule 1)
- STK16 (serine/threonine kinase 16)
- SUN2 (Sad1 and UNC84 domain containing 2)
- TBKBP1 (TBK1 binding protein 1)
- TESMIN (testis expressed metallothionein like protein)
- TMEM254 (transmembrane protein 254)
- TNS3 (tensin 3)
- TPX2 (TPX2 microtubule nucleation factor)
- TROAP (trophinin associated protein)
- WDR25 (WD repeat domain 25)
- WLS (Wnt ligand secretion mediator)
- ZNF552 (zinc finger protein 552)
